AA-43-BW50_1uM
Homo sapiens, Harmonizome dataset NIBR DRUG-seq U2OS MoA Box Gene Expression Profiles

Dose=1uM, Celecoxib, Cyclooxygenase-2 Inhibitors;Angiogenesis Inhibitors targeting PTGS2, SC5D, CASP3 (Novartis, 2662)

Link: https://pubchem.ncbi.nlm.nih.gov/compound/2662
Set type: drug perturbation
Association: gene-drug perturbation associations by differential expression of gene following drug perturbation
Measurement: gene expression by RNA-seq

Increased expression (2):
RPS15, RPS9

Decreased expression (3):
SLC25A15 CALD1 SWI5
